CDS1
Homo sapiens, CM4AI KOLF21J CRISPRi Gene Perturbation Atlas, Harmonizome

Up-regulated genes (207):
ABCA8, ACTG2, ADH1B, ADRB1, AGTR1, AHR, ANTXR1, ANXA4, APOA2, APOL1, ARMS2, ARX, ATP13A4, AWAT1, BHLHA9, BIN2, BIRC3, C10orf53, C15orf62, C17orf78, C1orf105, C2orf72, CACNG8, CCDC13, CCDC154,
CCL5, CCR7, CD38, CD69, CD79A, CDC14B, CELA3A, CES4A, CFAP206, CHST5, CIMIP4, CLEC18C, CLEC3A, CNR2, COL9A2, COPZ2, COX10, CPA2, CPLX3, CPLX4, CPN2, CTRB1, CYP39A1, DCLRE1A, DDX54,
DMRTC1, DNAJC17, DNMT3L, DYDC1, EBF2, EXOSC5, FABP1, FAM131C, FER1L5, FGF20, FN3KRP, GALNTL5, GDA, GFI1, GIPC1, GP2, GPD1, GPR156, GRHL2, GRP, GYPB, H2BC13, H4C14, HERC4, HES2,
HHLA2, HIC1, HLA-DRB5, HOXC4, HTRA1, IFITM10, IFT172, IL12RB1, IL2RG, IL32, INCENP, ISL1, JOSD1, KCNA1, KCNA4, KCNK15, KCNMB2, KCNN4, KLF2, KLHL36, KLLN, KPNB1, L1TD1, LONRF3, LSR,
LTK, MAP1LC3C, MATN3, MEF2A, MMP13, MOBP, MRAP2, MS4A6E, MYB, NFILZ, NIM1K, NKPD1, NMUR2, NR2E1, NTRK2, OCM, OLAH, OR52R1, OR5A1, OSTN, P2RY6, PAGE2B, PAQR7, PCDHB11, PCDHGA12,
PCDHGA4, PCDHGB4, PER1, PF4V1, PITX2, PKD2L1, PLGLB1, PLPP7, PLSCR1, PNOC, POLD3, POPDC2, PRB1, PRND, PRSS54, PSAPL1, PTPRM, RGS21, RIPK3, RNASE13, RNASE7, ROM1, ROPN1B, RPAIN, RRAGB,
RRS1, RTL5, RXRG, S100P, SAMD15, SCO1, SERPINA12, SERPINB2, SIPA1, SIRAL2, SLC13A3, SLC17A8, SLC20A1, SLC22A16, SLC25A2, SLC28A3, SLC38A3, SLURP2, SLX9, SMPD3, SPINK9, ST6GALNAC2, TAS2R46, TCIM, TEKT3,
TENT4B, TEX19, TG, TGM5, THAP11, TIMM10B, TKTL1, TMEM184B, TMEM256, TMEM275, TNFSF13B, TPK1, TPRG1L, TPTE, TRIM29, TRIM5, TRNT1, TSGA13, TTC24, TTLL6, TTLL8, UCP3, UMODL1, UTS2, VWA3A,
WDFY3, WDR97, WNT7A, XRN1, ZKSCAN8, ZNF784, ZNRF3
